# AZD-8055_SNU-423

Organism: Homo sapiens
Source: Harmonizome dataset Tahoe Therapeutics Tahoe 100M Perturbation Atlas
Set type: drug perturbation
Association: gene-drug perturbation associations by differential expression of gene following drug perturbation
Measurement: gene expression by RNA-seq

AZD-8055 perturbation in SNU-423 cell line (Tahoe Therapeutics)

Increased expression (100):
- SOD2 (superoxide dismutase 2)
- HDAC9 (histone deacetylase 9)
- FNDC3B (fibronectin type III domain containing 3B)
- NAV2 (neuron navigator 2)
- GBE1 (1,4-alpha-glucan branching enzyme 1)
- HIVEP2 (HIVEP zinc finger 2)
- TRIO (trio Rho guanine nucleotide exchange factor)
- VCAN (versican)
- VEGFA (vascular endothelial growth factor A)
- HSP90AB1 (heat shock protein 90 alpha family class B member 1)
- EEF1A1 (eukaryotic translation elongation factor 1 alpha 1)
- JMJD1C (jumonji domain containing 1C)
- MYH9 (myosin heavy chain 9)
- RND3 (Rho family GTPase 3)
- SPTBN1 (spectrin beta, non-erythrocytic 1)
- FNIP1 (folliculin interacting protein 1)
- MYOF (myoferlin)
- SPAG9 (sperm associated antigen 9)
- GPC6 (glypican 6)
- GOLGB1 (golgin B1)
- IGFN1 (immunoglobulin like and fibronectin type III domain containing 1)
- RAB7A (RAB7A, member RAS oncogene family)
- PLOD2 (procollagen-lysine,2-oxoglutarate 5-dioxygenase 2)
- CADM1 (cell adhesion molecule 1)
- NDRG1 (N-myc downstream regulated 1)
- RFX3 (regulatory factor X3)
- ETS1 (ETS proto-oncogene 1, transcription factor)
- EEF2 (eukaryotic translation elongation factor 2)
- SMAD3 (SMAD family member 3)
- CD44 (CD44 molecule (IN blood group))
- HUWE1 (HECT, UBA and WWE domain containing E3 ubiquitin protein ligase 1)
- SFTPA2 (surfactant protein A2)
- AHR (aryl hydrocarbon receptor)
- ZSWIM6 (zinc finger SWIM-type containing 6)
- PDE10A (phosphodiesterase 10A)
- NFATC2 (nuclear factor of activated T cells 2)
- ARRDC3 (arrestin domain containing 3)
- ZNF292 (zinc finger protein 292)
- NPM1 (nucleophosmin 1)
- ANXA1 (annexin A1)
- ANKRD28 (ankyrin repeat domain 28)
- GOLGA4 (golgin A4)
- ABL2 (ABL proto-oncogene 2, non-receptor tyrosine kinase)
- RBMS3 (RNA binding motif single stranded interacting protein 3)
- CLTC (clathrin heavy chain)
- GPR176 (G protein-coupled receptor 176)
- RB1CC1 (RB1 inducible coiled-coil 1)
- SNX9 (sorting nexin 9)
- MAP3K5 (mitogen-activated protein kinase kinase kinase 5)
- ZBTB38 (zinc finger and BTB domain containing 38)
- FMNL2 (formin like 2)
- PABPC1 (poly(A) binding protein cytoplasmic 1)
- OPTN (optineurin)
- LAMC1 (laminin subunit gamma 1)
- GRIN2A (glutamate ionotropic receptor NMDA type subunit 2A)
- ADM (adrenomedullin)
- DUSP10 (dual specificity phosphatase 10)
- MBNL1 (muscleblind like splicing regulator 1)
- MORF4L2 (mortality factor 4 like 2)
- ANKRD1 (ankyrin repeat domain 1)
- HSPA9 (heat shock protein family A (Hsp70) member 9)
- SMG1 (SMG1 nonsense mediated mRNA decay associated PI3K related kinase)
- TNS3 (tensin 3)
- RPS6KA3 (ribosomal protein S6 kinase A3)
- APP (amyloid beta precursor protein)
- CREBRF (CREB3 regulatory factor)
- EIF4G2 (eukaryotic translation initiation factor 4 gamma 2)
- TNFAIP3 (TNF alpha induced protein 3)
- ZFAND3 (zinc finger AN1-type containing 3)
- FTH1 (ferritin heavy chain 1)
- USP9X (ubiquitin specific peptidase 9 X-linked)
- BACE2 (beta-secretase 2)
- AGPAT4 (1-acylglycerol-3-phosphate O-acyltransferase 4)
- AKAP13 (A-kinase anchoring protein 13)
- LAMP2 (lysosome associated membrane protein 2)
- FAM107B (family with sequence similarity 107 member B)
- CSPP1 (centrosome and spindle pole associated protein 1)
- APLP2 (amyloid beta precursor like protein 2)
- MSN (moesin)
- HSPA8 (heat shock protein family A (Hsp70) member 8)
- ATXN1 (ataxin 1)
- TMEM132D (transmembrane protein 132D)
- KYNU (kynureninase)
- HERC4 (HECT and RLD domain containing E3 ubiquitin protein ligase 4)
- PPARD (peroxisome proliferator activated receptor delta)
- SQSTM1 (sequestosome 1)
- KIAA1217 (KIAA1217)
- LRRFIP1 (LRR binding FLII interacting protein 1)
- RPS2 (ribosomal protein S2)
- BNIP3L (BCL2 interacting protein 3 like)
- MAGI2 (membrane associated guanylate kinase, WW and PDZ domain containing 2)
- ZMIZ1 (zinc finger MIZ-type containing 1)
- BIRC3 (baculoviral IAP repeat containing 3)
- ANO6 (anoctamin 6)
- MBNL2 (muscleblind like splicing regulator 2)
- RUNX1 (RUNX family transcription factor 1)
- DSCAM (DS cell adhesion molecule)
- KCNMA1 (potassium calcium-activated channel subfamily M alpha 1)
- EDIL3 (EGF like and discoidin domains 3)
- NEDD4L (NEDD4 like E3 ubiquitin protein ligase)

Decreased expression (100):
VIM GAPDH SPARC TMSB10 IQCJ-SCHIP1 TPT1 HLA-B FTL FRMD4A VCL FN1 HSPA5 PTMA MT2A IER3 RPL35A ACTG1 PGK1 HLA-A COL1A1 WSB1 TPM4 HMGA2 GNAS RPL37A
IGFBP3 RPS6 RPL23 IFI6 RPLP1 RPS24 RPS8 CAVIN1 RPS12 IFIT2 COL1A2 RPS3 IFITM3 RPS25 RPLP2 RPL36A RPL34 CTSD PSD3 RPL31 TIMP2 SLC8A1 GLIS3 RPS19 CALR
RPL7A RPS29 ZMYND8 SCD NRN1 RPL19 SFRP1 P4HA2 ITGA3 RPL9 RNF213 TPM1 FLOT1 RTN4 HSP90B1 RPS16 FAM20C COL5A1 BMPR2 THBS2 S100A9 ARPC2 SMYD3 STC2 KPNB1
EGR1 RPS27A KHDRBS1 TGFBI VDAC1 RPL36 RPS13 HNRNPH1 RPS15 RPS10 TNNC1 RPS21 RPL37 RPL13A PRMT2 ERGIC1 HMGB1 ACSL4 LASP1 RIGI ENO1 RPS23 FAM162A MARCHF6 ISG15
